Organism: Homo sapiens
Source: Enrichr library Drug Perturbations from GEO 2014
Set type: genes differentially expressed after treatment with a drug or compound
Resource: http://www.ncbi.nlm.nih.gov/geo/

Up-regulated or higher (299):
LOC100507328, RPL36AL, AIF1, CPA3, BANF1, RPL36A, ERP29, RPL39, RPS25, SNRPD2, ATP6V0E1, HLA-DMA, RPSA, GYPC, ADA2, CLEC2B, RPL26, SSR4, CTSG, TMBIM6, EIF3K, NDUFA1, RPS10, HBG2, NMI,
HLA-DRB4, COX7CP1, FOLR1, LOC388344, BEX1, TPP1, SNHG32, COX6A1, RPS15A, RPL8, NCOA4, PABPC3, HLA-B, EEF1G, TUBA1A, COX7C, PTMA, HLA-DPB1, FDFT1, RPL3, NPC2, EIF3L, ATP5ME, NEDD8, LMNB1,
NPM1, LYRM1, RPL7, CNPY2, HLA-G, RPL21P16, MLEC, ARHGDIB, CRA, HBD, SLC36A2, SKP1, PHACTR1, H3-3B, UQCRB, NME4, FCGR1BP, LOC100133583, PPP3R1, TAF15, TOMM6, PFDN5, RPL9, GSTO1, ATP5F1E,
TOMM7, EEF1A1, CD99, B2M, HBA2, NDUFB11, RPS17, OSTM1, HBB, BASP1, GTF2A2, RPL23A, POMP, HLA-DMB, EIF3M, HINT1, LOC728026, RPS6, RTRAF, UCP2, GNS, TMSB4XP8, GTF3A, MBNL1, ANP32A,
RPLP0-LIKE, SRI, RPS27, RPN2, H3P6, BEX3, ACTB, SRP14, HLA-C, RPL27A, RPS24, MYL6, HNRNPC, TAGLN2, FTL, ESD, HSPB1, PSME1, PRG2, TSPO, RPL37, SNORA64, ARF3, RPL18, TMSB10,
PSMB4, HUWE1, TMEM147, HLA-DRA, RPS9, PRTN3, HLA-A, PDE12, DYNLL1, RPL7A, RPS2, RPL36AP52, ATP5F1C, RPL23, WARS1, RPL11, SELL, CDK2AP1, RPL38, SUMO2, RPS26, SH3BGRL3, HLA-DPA1, RPL4, PSMA1,
TRMT112, UQCRH, EIF1, COXFA4, CCNI, RPS7P11, IGLL1, GABARAP, HAX1, RPS3A, ALOX5AP, LILRB1, RPS20, MPO, PPIB, ARPC2, MRLC2, FXYD5, ANXA1, AHSP, UBE2L3, SEPTIN9, CALR, RPL30, PFN1,
RPL22L1, RAC2, TAF10, RPS11, RPS4X, ARPC3, SERF2, NUCB2, NAP1L1, IFITM1, EEF2, NFE2, FCER1G, MRC1, DNAJC25-GNG10, JUND, RPL28, CSDE1, LOC91316, SET, EIF4EBP1, RPL17, IFITM2, UQCR11, SNX3,
PRMT1, S100A11, RPL6, EMP3, RSL24D1, POLR2L, E030019B06RIK, CYTL1, KHDRBS1, RPL7AP12, PTPRO, ELOB, NREP, NACA, ATP5PF, RPLP1, TUBB, CLTA, COPE, HCG_39912, RPL24, FTH1, ARPC1B, PPIA, GOLGA8H,
HMGCLL1, NDUFV2, HLA-DRB1, CSF2RB, RPL35A, BLVRB, RPS14, COX7A2L, CTSZ, ATP5MJ, CLU, ITM2B, RPLP2, S100A6, PDLIM1, RPL14P1, GABARAPL2, CDC42, CSNK2B, HLA-DRB5, PRDX1, PLAC8, ERGIC3, ENPP2, RPL22,
OAZ1, RPLP0, SEC31A, RPL10, GAPDH, TMED9, RPS13, RPL13, CST7, RPL32, SCD, CFL1, CSTB, FCER1A, RPL36, UFC1, LGALS1, S100A4, LTB, PEBP1, FCGR1CP, UBA52, RPL13A, CD44, ITM2A,
RPL41, CD74, CLC, EIF4A1, CLEC10A, IFITM3, ATP5MC2, C6orf62, LPXN, CCL2, SRGN, PNN, HLA-DQA2, RPS3, RNASE2, RACK1, P4HB, APP, RPS27L, TPT1, AP2S1, TENT5A, BTF3, EEF1D

Down-regulated or lower (222):
HSP90AA1 RBBP4 TSC22D3 RPL15 LAPTM4B PRKAR1A SLC25A16 CNIH4 SMC3 CD163 ALDOA CXCR4 TM9SF2 HNRNPR UGP2 DEK OGT EIF2S3 PRDX3 PGD CEBPD MTARC1 ACTR2 PTMA MKI67
BZW1 TPR E2F3 CANX ACTB SFPQ ENO1 EIF4A3 RPS16 CCR2 DLD SLBP SQOR GDI2 PDIA3 SON RPLP0 LDHA VIM RPL13A HGF KTN1 MFSD1 PSMA6 TXNIP
NARS1 IFNGR2 STRAP ACTR3 DHX15 SRSF2 SLC36A1 IDH1 USP1 LOC643300 DDOST MS4A4A CD38 DDX21 AZU1 TUBA1C DBT TUBA1B CD36 CEACAM6 ARF1 UBA2 DDIT4 MYC PGAM1
RPS23 C6orf62 YWHAZ EPRS1 CELF2 CCT5 RAN KARS1 MRPL3 SEPTIN2 ODC1 HSPA9 EEF1A1 CD93 USP15 GOLGA8A GRB10 DDX5 HNRNPU CLTC XPO1 PTP4A2 UGCG LAPTM5 CTSB
CCT2 HMMR HSPD1 SLC2A5 DAZAP2 MATR3 ELANE ARHGEF18 UBC PSAT1 CD53 ATRX TMEM123 HSP90AB1 RPL12 SERBP1 CCZ1B HNRNPA3 RPS3A SET CCT7 TMED2 SAMSN1 HNRNPDL TOMM20
ROCK1 EIF4A2 SRSF7 AREG SAP30 CPD HCG_39912 GSTM3 PCM1 DDX3X PNN FPR1 ASPM RPL29 GCA UBE2J1 DDX39A LRPPRC ELAVL1 NFKBIA SF3B1 CCT4 SLC38A2 MIS18BP1 MIF
THBS1 TMED10 ADPGK BMI1 SRSF1 PRR11 S100A9 ADSL ZNF721 MS4A3 YBX3 PGK1 MTDH GOLGA8B HNRNPH3 ZFP36L2 IRAK3 CENPF MAT2A IFNGR1 XIST GLUL TCEA1 PPP1CC KPNA2
WDR26 BCLAF1 DEFA4 EIF3C ANP32B CD164 CAP1 FLT3 HNRNPM HSPA8 LYST KIT MAPRE1 NNMT ATP5F1A ATP5F1B CAT RRM2 LCP1 IGFBP7 CAPRIN1 SLC38A1 RHOA HNRNPD RAB5IF
RPL22 ACSL1 ERLIN1 TMT1A XRCC5 ACTG1 LUC7L3 IRS2 CSNK1A1 VCAN CD24 IL1R2 STON1 SAT1 LAMP1 CENPU KPNB1 LDHB YBX1 SMC4 TMX1 AZIN1

Gene list: dexamethasone homo sapiens gpl3921 gse28896 chdir
Study: GSE28896
